Gene list: Caudate Nucleus Coexpressed Gene Module PMID17101986
Species: Mus musculus
Database: Enrichr library HDSigDB Mouse 2021
Study: PMID:17101986
Set type: gene signatures collected for Huntington's disease research
Resource: https://www.hdinhd.org/

Genes (176):
Dach1, Kcnab1, Gabbr2, Ano3, Gpr162, Ppp2r2a, Vldlr, Peg3, Adra2c, Abca2, Htr2c, Spock3, Gnas, Guca1a, Pde1b, Sipa1l1, Slc4a3, Stx3, Jcad, Srgap3, Tac1, Fnbp1l, Lrp3, Mxra7, Tmem135,
Fabp6, Eml1, Csl, Atp2b1, Hpca, Ppp1r1a, Cdhr1, Cdh6, Sos2, Efr3a, Mast1, Lpl, Septin6, Sv2b, Sik3, Sms, Coch, Lrpap1, Entpd3, Dnajb6, Diaph2, Meis2, Cyld, Tcaf1, Fam171a1,
Auts2, Ncdn, Pbx3, Tomm34, Tpbg, Pdzd2, Epb41l2, Phkb, Npy, Sst, Nnat, Tmem158, Hspbp1, Chst15, Plk2, Erbb3, Cacna1h, Nav3, Mpped2, Pik3c2b, Cd68, Crkl, Blcap, Kcnc1, Dlx5,
Cort, Crybg3, Pam, Sorbs2, Col17a1, Stxbp1, St8sia3, Foxo1, Pde6b, Phka1, Mthfd1, Pcp4, Drd1, Ivns1abp, Adora2a, Arl2, Hras, Neurod2, Actn2, Ppfia3, Dbn1, Ptdss1, Pip5k1b, Dock4, Me3,
Rap1gap, Folh1, Ache, Pou3f1, Hnf4a, Ulk1, Ppp1r16b, Hibch, Actn1, Ap3b1, Six3, Pdyn, Isl1, Hacd2, Tspan5, Rab40b, Map3k9, Neb, Fkbp1a, Sorl1, Ndufs3, Mical2, Mlf1, Gpr6, Aplp1,
Rhoq, Gng7, Rasgrp2, Ppp1r7, Adamts3, Rgs9, Cnmd, Grik5, Gucy1a1, Ipo13, Dgkb, Adcy3, Daam1, Gad2, Kif5c, Grm3, Penk, Eya1, Ptpn7, Myh7, Smarcd3, Entpd6, Gal3st1, Man1c1, Cenps,
Ryr3, Snx27, Onecut2, Dusp14, Scg2, Sncb, Tmem151b, Snap25, Mn1, Sv2c, Rgs20, Rcn1, Wwc1, Rgs14, Kctd17, Tle4, Vsnl1, Rarb, Bcr, Arpp19, Apba2, Scarb1, Epb41l3, Rxrg, Ypel1,
Pip5k1c
